# MGS1066 Murine C2C12 myotube OverExp miR378 6d diff v 0d diff GSE51883

Organism: Mus musculus
Source: Enrichr library SysMyo Muscle Gene Sets
Set type: genes differentially expressed in disease samples or models against controls
Resource: http://sys-myo.rhcloud.com/

Down-regulated or lower (112):
Serpinb2, Ezh2, Sgo2a, Akap12, Nqo1, Mcm7, Nefm, Rcc1, Shcbp1, Fosl1, Cdc6, Aqp1, Ccna2, Rad18, Areg, Pa2g4, Id1, Tacc3, Selp, Bub1b, Exosc8, Tagln2, Ccne2, Uhrf1, Cdk1,
Incenp, Atad2, Sprr1a, Nefl, Cks1b, Mcm3, Lyar, Mcm5, Trip13, Igfbp2, Fen1, Aurka, Bok, Depdc1b, Zwilch, Prc1, Cda, Spc24, Gzmd, Acot7, Dynap, Kif18b, Hells, Timeless, Cenpa,
Rad51ap1, Ctps1, Cdca8, Rpa1, Blnk, Id3, Adgrg3, Ranbp1, Kif4, Gja1, Abcc4, Mcm4, Clspn, Ccnf, Ncaph, Dis3, Cenpw, Aaas, Angptl4, Ccne1, Stmn4, Nsl1, Pcolce2, Tm4sf1, Lrr1,
Ccnd1, Mcm2, Ddias, Id2, E2f7, Igsf5, Cep55, Bora, Impdh2-ps, Cdca3, Kif11, Kif23, Prim1, Pold2, Pole2, H2ax, Arl4c, Cenpi, Gzme, Rad51, Spdl1, Pole, Serpine1, Tk1, Chst1,
Rangap1, Plpp2, Cdca5, Cdc20, Ccnb1, Dnmt1, Plk1, Glipr1, Nhp2, Hmga2, Parpbp, Espl1

Study: GSE51883
